LJP006 LNCAP 3H-BMS-387032-0.37
Homo sapiens, Enrichr library LINCS L1000 Chem Pert

Set type: genes differentially expressed after treatment with a drug or compound
Resource: https://clue.io/

Up-regulated or higher (35):
PPBP, BBLN, OSBPL10, DENND2D, PRKAR2B, ASAP2, PTGS1, H3C10, SPAG4, KRT18, MYOF, WNT5A, PF4, GATA3, TOM1L1, NTS, EPCAM, IGFBP5, PRKCA, THBS2, PLPP2, CDC50B, CAST, PCK1, ITGB4,
CEACAM6, TRIB2, IGF2BP3, KRT20, NRGN, RNF128, LTBP1, CLC, EIF5A, LGALS4

Down-regulated or lower (44):
- SIK1 (salt inducible kinase 1)
- WTAP (WT1 associated protein)
- SGK1 (serum/glucocorticoid regulated kinase 1)
- ZNF217 (zinc finger protein 217)
- SOX4 (SRY-box transcription factor 4)
- BTG1 (BTG anti-proliferation factor 1)
- NFIL3 (nuclear factor, interleukin 3 regulated)
- CD99 (CD99 molecule (Xg blood group))
- KCNN2 (potassium calcium-activated channel subfamily N member 2)
- APOD (apolipoprotein D)
- CELF2 (CUGBP Elav-like family member 2)
- NET1 (neuroepithelial cell transforming 1)
- CPE (carboxypeptidase E)
- ETS2 (ETS proto-oncogene 2, transcription factor)
- IRS2 (insulin receptor substrate 2)
- NFKBIA (NFKB inhibitor alpha)
- CDC25A (cell division cycle 25A)
- CYP1B1 (cytochrome P450 family 1 subfamily B member 1)
- ACKR3 (atypical chemokine receptor 3)
- NRIP1 (nuclear receptor interacting protein 1)
- TGFBR3 (transforming growth factor beta receptor 3)
- RPS6KA2 (ribosomal protein S6 kinase A2)
- SMAD7 (SMAD family member 7)
- RNASE1 (ribonuclease A family member 1, pancreatic)
- SMAD1 (SMAD family member 1)
- GDF15 (growth differentiation factor 15)
- PTGER4 (prostaglandin E receptor 4)
- MYC (MYC proto-oncogene, bHLH transcription factor)
- CDKN1B (cyclin dependent kinase inhibitor 1B)
- DNAJB1 (DnaJ heat shock protein family (Hsp40) member B1)
- SLC43A3 (solute carrier family 43 member 3)
- ZBTB10 (zinc finger and BTB domain containing 10)
- LCP1 (lymphocyte cytosolic protein 1)
- FABP5 (fatty acid binding protein 5)
- CDCA4 (cell division cycle associated 4)
- PROM1 (prominin 1)
- HERPUD1 (homocysteine inducible ER protein with ubiquitin like domain 1)
- TFAP2A (transcription factor AP-2 alpha)
- DDIT4 (DNA damage inducible transcript 4)
- GSPT2 (G1 to S phase transition 2)
- ADRB2 (adrenoceptor beta 2)
- GREB1 (growth regulating estrogen receptor binding 1)
- BTG2 (BTG anti-proliferation factor 2)
- ZFPM2 (zinc finger protein, FOG family member 2)
